CDYL2
Homo sapiens, CM4AI KOLF21J CRISPRi Gene Perturbation Atlas, Harmonizome

Up-regulated genes (222):
CSF3R, SLC6A17, PTPRC, PSMF1, WFDC10A, FAM240C, ARHGAP40, DMAP1, NEIL1, BATF2, TNFRSF17, ERLIN2, GYPE, GPAT3, PLEK, TAL2, DYNAP, THTPA, CCN3, PPA1, BTG4, ACADL, MS4A7, KCNJ4, TEX38,
CRYGN, NR2F2, CLDN34, ETV7, PIP4K2A, CFAP97D2, IRX4, SH3TC2, PKP1, RNF224, NR1I3, FUT3, OR51M1, KCNN4, CD300LG, TTLL8, GBX2, IP6K3, SLC20A1, ZSCAN5B, INSRR, HAO1, GRAMD2A, HMGB4, TMEM276-ZFTRAF1,
MYT1, MYPN, BTC, SLC51B, BTBD16, SLC44A1, TCF25, CIMIP6, DUSP26, TMEM119, TLCD1, KCNK9, RBKS, OPRL1, NXPH4, FLI1, ESR1, NECTIN4, DAZAP2, IKZF4, TRAT1, DHRS4L2, DMRTC1B, MYL10, RPEL1,
TFEC, MINAR2, GPSM3, RRAD, CDC40, YIPF7, ARMS2, SEC62, TSSK4, CALHM3, OR5V1, TBX1, GPR132, C2CD4A, EFCAB7, CXCR4, FABP1, TRPV3, KCNA5, TRA2A, CIBAR2, TBX15, P2RX2, CDCP2, PARP14,
SLC22A16, PPY, TRIM50, CSDC2, MBD3L3, ELOVL3, KCNJ9, GNG5B, SALL2, EMCN, GLT6D1, ZFP36L1, BMP5, CLEC4D, PIWIL3, PUDP, WT1, SLC6A13, SPNS2, TMEM255A, BPIFC, RNF145, OR6B1, QNG1, RAP2A,
OVOL1, TMEM132E, MORC1, GLIS1, DYNLT2, SCRIB, ADAD2, TBC1D3, CTSE, SPDYA, P2RY6, FLRT3, SLC2A11, IL4, FAM111B, CA10, H2AC1, KCNA1, NKPD1, SPATA31G1, OR2AJ1, TRIM15, HTR6, PASD1, DEFB134,
ACP4, CLIP4, HPGDS, ITIH5, ZNF414, ZNF843, ZDHHC18, PAG1, MYH7, SRL, HTRA4, CTXND1, LRRC7, STX2, CALHM1, LMNTD1, TOP2A, ZNF439, GJB6, POLH, SRPX2, SELL, IRF5, DEFB135, CFHR3,
TNIP3, AMN, HELT, ALX4, PVRIG, MRPL10, LIPK, COX6A2, RTN3, LHFPL3, IL36G, COMP, ZNF292, MAD1L1, TUBB8, TIGIT, TSNAXIP1, PRSS56, SOWAHA, PCDHB10, GZMM, POP7, C6orf163, PRDM13, FAF2,
SMIM5, TAS2R1, CACNG3, DQX1, PSMA8, IBSP, CDSN, RBM24, C13orf46, AGRN, ERVW-1, LOC128125816, S100A14, PABPC1L2B, TEX15, MYO1G, PIRT, ADAP1, APLNR, FGGY, EPPIN, UNC45B
